HDDC3
Homo sapiens, Harmonizome dataset CM4AI KOLF21J CRISPRi Gene Perturbation Atlas

HD domain containing 3.  (NCBI Entrez Gene Database, 374659)

Set type: gene perturbation
Association: gene-gene perturbation associations by differential expression of gene A following perturbation of gene B
Measurement: gene expression by RNA-seq

Increased expression (214):
PLVAP, TNFSF15, RSPO3, RPE65, SSTR5, C11orf86, STRA8, RAPSN, SLC28A2, CPB1, CASP5, PKP1, SRPX2, CFHR4, MYT1L, MYO7B, LRRD1, OR52H1, ENTHD1, OR52A5, PON1, TRIM42, FAM216A, ATOH1, METTL21C,
NPR3, RHOJ, ANXA2R, WFDC11, MRGPRX2, MANBA, CLEC2L, MS4A12, TLDC2, SLC10A6, NPTX1, RSPH1, HMX1, LDHC, THEMIS, GAD1, FAM9C, KIAA1755, SLC10A5, ASCL2, P2RY6, CIMAP2, TTLL13, C3AR1, ROPN1B,
GPX6, HBG2, MYH1, ZG16, RHCG, SRGN, DEPP1, MPIG6B, OR56B2, CIMIP7, TRIM75, H4C6, EZHIP, GLYATL1B, MEIOSIN, PPDPFL, H2BW1, PLCZ1, OR6F1, FOXC1, SH3TC1, PGC, MYH13, CXCL11, PTP4A1,
DAO, NXPE4, IRF9, ATP13A5, FOXI2, MS4A13, MYPN, LY6H, ATP4B, DYNLRB2, PCDHGC5, LGSN, TAS1R1, STARD6, TACR2, TBX22, NLRP6, CYP2A6, PDF, PMP2, MAGEA11, RGS11, PSKH2, CIDEC, ALDH3B2,
ITGAL, TRIM55, RORC, NUPR1, GPR50, MUC13, HSPB2, ALAS2, CPA5, PCDHGB5, KLHL6, C2orf66, SERPINB11, TESPA1, MAP3K19, ZBP1, OR56A3, CAMK2B, TBC1D10C, SLC32A1, GOLGA6C, HKDC1, SPATA4, PCDHGB2, ANKRD62,
CSF3R, OR14A2, CLCNKA, TMEM156, OR10G8, CYP2D6, KCNJ9, OR13G1, MST1R, SLC25A34, ANGPTL5, KCNA7, CDCP2, HLA-DMB, GBX1, CHMP5, GGN, RGS8, AKR7A2, PXT1, GPR45, NT5C1B, SLC7A4, RHAG, ITPKA,
ABCA13, CTSE, PRRX1, CETP, CD8A, DAND5, NSFL1C, HM13, NDFIP2, MARS2, MYL6, SRSF7, MRPS16, RPL24, NBPF1, SLF1, GUK1, GPR68, CCR9, SEMG1, SNAP23, STRN, RABIF, GTF2A2, GRHL1,
HEYL, RIMS1, ABR, RARRES2, TMEM213, PTGER4, UBAP2, EIF2AK4, GTF2H3, RSPH10B2, NPPA, RHBDD3, FAM227B, TSPAN10, TAX1BP1, RBM8A, ATP5F1C, LHX2, RPL22, DNAJB12, H2AC25, ZNF485, OMD, HRAS, VAV3,
ZNF808, CCSER2, CMTM6, TWIST2, NDUFAF1, SRGAP1, UBXN7, INO80, ZSCAN32, MED16, LY6G5B, P4HA1, CALR, SPRY2

Decreased expression (113):
CPEB2, LYG1, SLC1A2, ZNF469, C1R, KLHDC8A, TENM3, YY2, FSAF1, PDGFD, CCNI, LAMP3, FITM1, WDR87, CARD18, COL15A1, CHADL, PDE6C, PTGFR, KCNH3, TWIST1, C11orf87, SUMF1, LKAAEAR1, IRX3,
LOXL4, TRPV3, SERPINA10, SYCP1, ARHGDIG, PCDHA5, PCDHA11, FMO3, SAMD5, MGAM, PNLIPRP1, NMBR, AANAT, CLDN16, GOLGA8K, ATP5MGL, LMNTD1, KLB, SLC7A9, SLC11A1, COX7A1, BAHCC1, MYH15, PTCHD1, WDR64,
TEKT2, SLC16A4, LRRC26, PKLR, RXFP1, GIT2, ZNF57, SLC15A5, GALNT9, EDNRA, ADGRA3, AURKA, ZDHHC12, TTF2, FCN3, DLX4, INAFM2, GNGT1, TP73, ZDHHC11B, DRICH1, SNX12, CNTD1, SAAL1, SWT1,
INA, TRAF5, IGSF22, CCK, CRABP1, FBXO45, MARCHF2, AHSP, SNCG, SLFN12, FAM120A, MINK1, AKAP8L, PHF23, INAVA, CLCN7, MYO1H, CADPS, KEL, RBPJL, UPK1A, MAGI2, GNMT, SLC7A8, OGT,
SPRED1, LYAR, FAS, DMXL1, ANKRA2, NIN, VMA22, BSPRY, HPRT1, HSCB, RTL4, TBC1D19, SLC35H1
